S-propranolol-2961
Homo sapiens, Harmonizome dataset CMAP Signatures of Differentially Expressed Genes for Small Molecules

Set type: small molecule perturbation
Association: gene-small molecule associations by differential expression of gene following small molecule perturbation
Measurement: gene expression by microarray

Increased expression (100):
- ADA2 (adenosine deaminase 2)
- AHCYL1 (adenosylhomocysteinase like 1)
- AKAP8L (A-kinase anchoring protein 8 like)
- ALDH1L1 (aldehyde dehydrogenase 1 family member L1)
- ANKRD26 (ankyrin repeat domain 26)
- AP5S1 (adaptor related protein complex 5 subunit sigma 1)
- APLP2 (amyloid beta precursor like protein 2)
- AQP1 (aquaporin 1 (Colton blood group))
- AURKA (aurora kinase A)
- BCR (BCR activator of RhoGEF and GTPase)
- CACNA1A (calcium voltage-gated channel subunit alpha1 A)
- CCL4 (C-C motif chemokine ligand 4)
- CCSER2 (coiled-coil serine rich protein 2)
- CDR2L (cerebellar degeneration related protein 2 like)
- CGREF1 (cell growth regulator with EF-hand domain 1)
- CHD9 (chromodomain helicase DNA binding protein 9)
- CREM (cAMP responsive element modulator)
- CSNK1E (casein kinase 1 epsilon)
- CXCR3 (C-X-C motif chemokine receptor 3)
- DENND5B (DENN domain containing 5B)
- EML3 (EMAP like 3)
- ENG (endoglin)
- ENTPD5 (ectonucleoside triphosphate diphosphohydrolase 5)
- ERN2 (endoplasmic reticulum to nucleus signaling 2)
- FAM3A (FAM3 metabolism regulating signaling molecule A)
- FGL1 (fibrinogen like 1)
- FHL3 (four and a half LIM domains 3)
- FOXG1 (forkhead box G1)
- FRS3 (fibroblast growth factor receptor substrate 3)
- GCFC2 (GC-rich sequence DNA-binding factor 2)
- GGA1 (golgi associated, gamma adaptin ear containing, ARF binding protein 1)
- GHRHR (growth hormone releasing hormone receptor)
- GMPR (guanosine monophosphate reductase)
- GNA11 (G protein subunit alpha 11)
- GPR21 (G protein-coupled receptor 21)
- GPRIN2 (G protein regulated inducer of neurite outgrowth 2)
- HAMP (hepcidin antimicrobial peptide)
- HDLBP (high density lipoprotein binding protein)
- HOXA5 (homeobox A5)
- ID2 (inhibitor of DNA binding 2)
- IL6ST (interleukin 6 cytokine family signal transducer)
- INO80B (INO80 complex subunit B)
- IZUMO4 (IZUMO family member 4)
- LPAR1 (lysophosphatidic acid receptor 1)
- LRRC37BP1 (leucine rich repeat containing 37B pseudogene 1)
- MAGED2 (MAGE family member D2)
- MAP2K7 (mitogen-activated protein kinase kinase 7)
- MAP3K1 (mitogen-activated protein kinase kinase kinase 1)
- MAP3K7CL (MAP3K7 C-terminal like)
- MID1 (midline 1)
- MIR22HG (MIR22 host gene)
- MLLT10 (MLLT10 histone lysine methyltransferase DOT1L cofactor)
- MYRF (myelin regulatory factor)
- NCAPH2 (non-SMC condensin II complex subunit H2)
- NLRP1 (NLR family pyrin domain containing 1)
- NOL3 (nucleolar protein 3)
- NR6A1 (nuclear receptor subfamily 6 group A member 1)
- PCGF2 (polycomb group ring finger 2)
- PDLIM2 (PDZ and LIM domain 2)
- PDLIM7 (PDZ and LIM domain 7)
- PEG10 (paternally expressed 10)
- PEX10 (peroxisomal biogenesis factor 10)
- PEX3 (peroxisomal biogenesis factor 3)
- PHF3 (PHD finger protein 3)
- PHLDA1 (pleckstrin homology like domain family A member 1)
- PIK3R2 (phosphoinositide-3-kinase regulatory subunit 2)
- PLEC (plectin)
- PLXNA1 (plexin A1)
- PNPLA4 (patatin like domain 4, phospholipase and triacylglycerol lipase)
- PRPF18 (pre-mRNA processing factor 18)
- PRPH2 (peripherin 2)
- PTCRA (pre T cell antigen receptor alpha)
- PYGB (glycogen phosphorylase B)
- RABEP2 (rabaptin, RAB GTPase binding effector protein 2)
- RBFOX2 (RNA binding fox-1 homolog 2)
- RGS10 (regulator of G protein signaling 10)
- RGS12 (regulator of G protein signaling 12)
- RGS5 (regulator of G protein signaling 5)
- RPL13P5 (ribosomal protein L13 pseudogene 5)
- RXRB (retinoid X receptor beta)
- SEC61A2 (SEC61 translocon subunit alpha 2)
- SFI1 (SFI1 centrin binding protein)
- SFN (stratifin)
- SIRPB1 (signal regulatory protein beta 1)
- SLC15A3 (solute carrier family 15 member 3)
- SMPD2 (sphingomyelin phosphodiesterase 2)
- SPN (sialophorin)
- ST3GAL4 (ST3 beta-galactoside alpha-2,3-sialyltransferase 4)
- TCN1 (transcobalamin 1)
- TESMIN (testis expressed metallothionein like protein)
- TFAP2A (transcription factor AP-2 alpha)
- TRADD (TNFRSF1A associated via death domain)
- WHRN (whirlin)
- XAB2 (XPA binding protein 2)
- ZBTB20 (zinc finger and BTB domain containing 20)
- ZNF276 (zinc finger protein 276)
- ZNF337 (zinc finger protein 337)
- ZNF428 (zinc finger protein 428)
- ZNF609 (zinc finger protein 609)
- ZNF710 (zinc finger protein 710)

Decreased expression (100):
- ACYP2 (acylphosphatase 2)
- ADAM23 (ADAM metallopeptidase domain 23)
- AHDC1 (AT-hook DNA binding motif containing 1)
- ALS2CL (ALS2 C-terminal like)
- ANO10 (anoctamin 10)
- AOAH (acyloxyacyl hydrolase)
- AP4M1 (adaptor related protein complex 4 subunit mu 1)
- ARL15 (ARF like GTPase 15)
- ARMC7 (armadillo repeat containing 7)
- AVEN (apoptosis and caspase activation inhibitor)
- C14orf93 (chromosome 14 open reading frame 93)
- CD300C (CD300c molecule)
- CD38 (CD38 molecule)
- CHST10 (carbohydrate sulfotransferase 10)
- CIC (capicua transcriptional repressor)
- CIDEC (cell death inducing DFFA like effector c)
- CLTCL1 (clathrin heavy chain like 1)
- COA7 (cytochrome c oxidase assembly factor 7)
- CTSG (cathepsin G)
- CYP17A1 (cytochrome P450 family 17 subfamily A member 1)
- DDN (dendrin)
- ECSIT (ECSIT signaling integrator)
- F8 (coagulation factor VIII)
- FAAP100 (FA core complex associated protein 100)
- FAM204A (family with sequence similarity 204 member A)
- FAM50B (family with sequence similarity 50 member B)
- FGGY (FGGY carbohydrate kinase domain containing)
- FKBPL (FKBP prolyl isomerase like)
- FZD2 (frizzled class receptor 2)
- GEM (GTP binding protein overexpressed in skeletal muscle)
- GID4 (GID complex subunit 4 homolog)
- GIMAP6 (GTPase, IMAP family member 6)
- GLCE (glucuronic acid epimerase)
- GNG11 (G protein subunit gamma 11)
- GRAMD1B (GRAM domain containing 1B)
- GTF2IRD1 (GTF2I repeat domain containing 1)
- H2AC14 (H2A clustered histone 14)
- H2BC17 (H2B clustered histone 17)
- HYAL3 (hyaluronidase 3)
- IFI6 (interferon alpha inducible protein 6)
- IPPK (inositol-pentakisphosphate 2-kinase)
- IRF7 (interferon regulatory factor 7)
- LAIR2 (leukocyte associated immunoglobulin like receptor 2)
- LDAF1 (lipid droplet assembly factor 1)
- LETM1 (leucine zipper and EF-hand containing transmembrane protein 1)
- LRCH1 (leucine rich repeats and calponin homology domain containing 1)
- LRP3 (LDL receptor related protein 3)
- LY6E (lymphocyte antigen 6 family member E)
- MACO1 (macoilin 1)
- MAGED1 (MAGE family member D1)
- MCOLN1 (mucolipin TRP cation channel 1)
- MICA (MHC class I polypeptide-related sequence A)
- MX1 (MX dynamin like GTPase 1)
- NBEAL2 (neurobeachin like 2)
- NFE2L3 (NFE2 like bZIP transcription factor 3)
- NME3 (NME/NM23 nucleoside diphosphate kinase 3)
- NOL6 (nucleolar protein 6)
- PARG (poly(ADP-ribose) glycohydrolase)
- PECR (peroxisomal trans-2-enoyl-CoA reductase)
- PFKFB4 (6-phosphofructo-2-kinase/fructose-2,6-biphosphatase 4)
- PITPNM1 (phosphatidylinositol transfer protein membrane associated 1)
- PJA1 (praja ring finger ubiquitin ligase 1)
- POMZP3 (POM121 and ZP3 fusion)
- POR (cytochrome p450 oxidoreductase)
- PRR14L (proline rich 14 like)
- PTGES2 (prostaglandin E synthase 2)
- RHOH (ras homolog family member H)
- RNF126P1 (ring finger protein 126 pseudogene 1)
- RNF2 (ring finger protein 2)
- RUSC2 (RUN and SH3 domain containing 2)
- S100A12 (S100 calcium binding protein A12)
- SARS2 (seryl-tRNA synthetase 2, mitochondrial)
- SHARPIN (SHANK associated RH domain interactor)
- SLC25A15 (solute carrier family 25 member 15)
- SLC2A6 (solute carrier family 2 member 6)
- SLC7A2 (solute carrier family 7 member 2)
- SPAG7 (sperm associated antigen 7)
- STEAP3 (STEAP3 metalloreductase)
- STEEP1 (STING1 ER exit protein 1)
- SUPT5H (SPT5 homolog, DSIF elongation factor subunit)
- TAOK1 (TAO kinase 1)
- TEDC2 (tubulin epsilon and delta complex 2)
- THEM6 (thioesterase superfamily member 6)
- TMEM134 (transmembrane protein 134)
- TMEM184C (transmembrane protein 184C)
- TRAPPC2L (trafficking protein particle complex subunit 2L)
- TTC27 (tetratricopeptide repeat domain 27)
- TXNL4B (thioredoxin like 4B)
- UBIAD1 (UbiA prenyltransferase domain containing 1)
- UPP1 (uridine phosphorylase 1)
- URB2 (URB2 ribosome biogenesis homolog)
- USP36 (ubiquitin specific peptidase 36)
- WDR46 (WD repeat domain 46)
- ZBED1 (zinc finger BED-type containing 1)
- ZDHHC14 (zDHHC palmitoyltransferase 14)
- ZDHHC18 (zDHHC palmitoyltransferase 18)
- ZNF250 (zinc finger protein 250)
- ZNF574 (zinc finger protein 574)
- ZNF76 (zinc finger protein 76)
- ZNF862 (zinc finger protein 862)
